Set: TFRC
Species: Homo sapiens
Database: Harmonizome dataset LINCS L1000 CMAP CRISPR Knockout Consensus Signatures
Description: transferrin receptor.  (NCBI Entrez Gene Database, 7037)
Link: https://ncbi.nlm.nih.gov/gene/7037
Set type: gene perturbation
Association: gene-gene associations by differential expression of gene A following perturbation of gene B
Measurement: gene expression by L1000 assay

Increased expression (249):
MAP7, DNAJA3, RHOBTB3, TCN1, SIK1, TBX3, LOXL2, TSPAN13, AZGP1, GUSBP3, AMIGO2, CLC, NDRG1, SYNGR3, PRDX2, CADM1, TIMP3, NEAT1, FGFR3, PFKFB3, JMJD6, MAGEA3, CEACAM6, CGA, KDM3A,
OSBPL10, VCL, HSPB8, RNF128, HSD17B2, NPIPB3, SEC14L1, TFF3, COL4A5, CCNA2, TOX3, NBPF10, ZNF586, TPBG, FOXF1, MXRA7, TGFBI, ACTB, SLC12A2, ACTN4, ZNF160, HMGCS2, DOCK9, GOLGA8A, PTCH1,
ADM, ABCA2, DUSP6, PTK2, ATP8B1, TCIM, LAMB1, L1CAM, CSAD, WFDC1, ZBTB20, MTCL1, PRG2, APLP2, MCL1, SCGB2A2, SAMD4A, ADCY9, CRISP3, HILPDA, TNS3, BNIP3, PXDN, HMG20B, COL15A1,
LGALS1, GREM1, SCARB2, SLC75A1, FBXW12, EEF1A2, STEAP3, PLCB4, SLC25A37, ACTG2, ACKR3, ZNF395, NOTCH2NLA, TENT5A, ID1, MMP9, XPO7, MKNK2, SLC2A1, ZNF587, S100P, FABP4, TFAP2C, TLE5, RPL10,
PRR11, DYNLL1, P4HB, MAF, PDGFD, MGLL, PLAT, PDZD2, ST6GALNAC2, NEBL, RPS4Y1, TGFBR2, TMEM63A, ZNF721, SLCO4A1, ELL2, TGFBR3, ADARB1, BEX1, HOOK2, TFF1, BASP1, NFATC3, HK1, CPE,
OGT, ANGPT1, PEG10, NR4A2, PLXNB2, COL9A3, CAVIN1, LIMCH1, SLC38A1, KAT2B, EGLN3, SOX9, LMAN1, PSCA, ENPP1, GTF2H3, DYNC1LI2, SYNM, DAB2, FGF13, PHACTR2, TUBB6, RABEP2, TMEM45A, ZDHHC11,
GALNT7, GAREM1, ADD1, SPRY4, TM9SF3, SEMA3C, ACADVL, WSB1, COL7A1, SEL1L3, PLPP2, CALD1, ALOX5AP, FN1, TENM3, NR4A1, TUBB2B, SPARC, ZNF264, PERP, FBN1, TRIB3, SFRP1, DIP2A, TGFB1,
DKK3, TXNIP, EGR2, MAPK8IP3, MARF1, RGS16, CEMIP2, MBNL2, RBPMS, AUTS2, MICALL2, ECM1, MMP2, UBA1, GDI1, ITPR3, GZMB, KRT18, BSDC1, RGCC, BMP2, KCNN4, HAUS2, STOM, PCSK6,
GSE1, DHX40, CBX7, IL32, COL4A2, NUAK1, SLC7A5, EDNRA, MEX3D, CXCL14, KCNJ15, BTG1, MKNK1, TRIM29, SCAMP1, BCAR3, RTL8C, PMEPA1, ABCG1, RBL2, ZMYND8, LPIN1, DIO2, PRKD3, SFXN3,
AREG, GTF2H2B, SDC4, AQP1, ZNF611, MAN2A1, ARG1, PCGF3, MAGEA12, TCF4, EDIL3, FOXO4, GTF2I, ID3, VEGFA, NKX2-1, WNT5A, FCGR3B, PKM, FEZ1, RBPJ, CDA, DLX2, EGR1

Decreased expression (249):
STEAP1, ZDHHC6, CSTA, CTSH, CYP1B1, ICAM2, LGALS13, TSPYL5, LCN2, HSPH1, RGS4, WFDC2, ARMCX1, CTNND1, LTF, AKR1C3, CNOT4, IGFBP2, CES1, CCL20, CA12, EMX2, GLOD4, PLAAT4, H1-2,
MLF1, ASRGL1, ZNF423, SCN3A, ARID4A, RAMP1, MSMB, PIR, MAFB, DOK5, KRT19, DNAJB1, LAMP3, HNMT, LSM5, ALDH3A1, SLC7A7, PCP4, AOC1, CKS2, F2RL1, FAM171A1, CAPG, TP53I3, AHCY,
MRPL49, AMDHD2, SAR1B, CASP7, ACAT2, MUC4, BAD, WT1, TMEM126B, NAT1, SATB2, NSG1, PUF60, PLCB1, TPD52L1, EPS8, CYCS, APOBEC3G, ORC5, CRIPT, LY96, RPP38, DNTT, INAVA, MALL,
TSPAN7, ODC1, NEK2, MAIP1, POU2AF1, HSPA14, ALDH2, CD38, MAOB, PRKCB, GABRP, ORC4, MZB1, CCK, VAMP5, PLGRKT, DAPK1, DEFB1, VSNL1, GREB1, TLR4, CLDN10, SLC38A6, H2AC8, MAL,
SNHG32, TMEM38B, PINLYP, CTR9, MKKS, H2BC5, PSEN1, SLC47A1, CMAHP, EVI2A, CALML4, NPM3, DENND2D, CDH3, ATP6V1H, CHEK2, H2AC6, LRIF1, TIMM10, DDX11, GSTA4, LGALS2, NAV3, KRT13, ANPEP,
MMP7, IQGAP2, RPL26L1, PSTPIP2, DBF4, CYBA, IL1R1, CCN3, XIC, TMEM70, ZBTB18, LACTB2, CXCL13, MIPEP, TSPAN8, LGALS3, FGG, C1QBP, APOC1, MGP, GPX7, PRDX3, PARL, GMPR, DERA,
C1orf54, HSD17B12, ATP5MJ, SPA17, POLR2G, ARMCX2, BAG2, APOC2, MDK, MYB, PLAAT3, FADS1, PPP2R3C, ARMCX6, AURKA, RMI1, TEX30, SIGIRR, RAD54B, VTCN1, RDH11, FCGRT, AKR1C2, LCP2, DHCR24,
MNS1, BST1, UCP2, HTRA1, MREG, MRPL11, GSTP1, IKZF1, CLCA4, NME5, GARS1, EAF2, RFK, UCHL1, FAR2, GIMAP6, ARHGEF3, NOD2, MPP1, CD200, LIPT1, LAMP5, DKK1, CEP55, TRAPPC2L,
MYBPC1, CHRDL1, CGRRF1, HMMR, NPY, DNMT3A, SPARCL1, POLE2, LAPTM4B, HSPB1, IDI1, SERPINB9, IGLL1, SYNE3, RNASEH2B, TXNDC9, PSMG2, TLK1, SLPI, ENPP4, NQO1, C1orf115, MRPL23, NEIL3, PEPD,
REG1A, MRPL18, PSMD14, EEF1B2, PDCD10, FAU, KCTD12, NDUFB5, HTATIP2, HIBCH, NDUFS3, SMAD2, SAXO6, EHHADH, PSMB8, BCCIP, CLMN, CFB, ANAPC15, NEO1, UBE2V2, GPN1, HERC5, ARHGAP26
